LJP005 BT20 24H-WZ-3105-1.11
Homo sapiens, Enrichr library LINCS L1000 Chem Pert

Set type: genes differentially expressed after treatment with a drug or compound
Resource: https://clue.io/

Up-regulated or higher (71):
SDC2 SKP1 PSPH REEP5 AGT MTSS1 RBP4 ADIRF MAN2B1 IER3 H2BC12L SERPINI1 TTR CITED2 ALB NR4A2 MYC H2BC7 APOA2 CST3 FABP5 DUSP1 TOB1 ECHDC3 H2BC9
SLC16A7 SFN AP3S1 DIO1 VAMP8 NTS EPCAM FOS SCD ID1 LAMP3 TMT1A CRTAP LGMN CCN1 TFPI FST ENO2 GNAI1 DUSP2 NDFIP1 HLX SELENOP CLU PDGFC
EIF2S3 COL6A1 WWP1 TMSB15A CDC42 STC1 PTGS1 C6orf62 HGF CKB ENPP2 EGR1 TXNIP ISG15 GAS6 PRR7 LOX CYP4B1 SOCS2 H1-2 H2BC5

Down-regulated or lower (73):
- CCNA2 (cyclin A2)
- S100A9 (S100 calcium binding protein A9)
- KLK10 (kallikrein related peptidase 10)
- CAPN6 (calpain 6)
- SQSTM1 (sequestosome 1)
- MMP7 (matrix metallopeptidase 7)
- CEACAM1 (CEA cell adhesion molecule 1)
- CCNB2 (cyclin B2)
- MMP12 (matrix metallopeptidase 12)
- MYBPC1 (myosin binding protein C1)
- FHL2 (four and a half LIM domains 2)
- AKR1B1 (aldo-keto reductase family 1 member B)
- NEB (nebulin)
- RRM2 (ribonucleotide reductase regulatory subunit M2)
- TP53 (tumor protein p53)
- H2AX (H2A.X variant histone)
- SNAP25 (synaptosome associated protein 25)
- S100A6 (S100 calcium binding protein A6)
- KLK6 (kallikrein related peptidase 6)
- SELE (selectin E)
- TPM1 (tropomyosin 1)
- KRT7 (keratin 7)
- TOP2A (DNA topoisomerase II alpha)
- AMIGO2 (adhesion molecule with Ig like domain 2)
- DLK1 (delta like non-canonical Notch ligand 1)
- MAMLD1 (mastermind like domain containing 1)
- DNAJB1 (DnaJ heat shock protein family (Hsp40) member B1)
- CENPU (centromere protein U)
- LTF (lactotransferrin)
- GCNT3 (glucosaminyl (N-acetyl) transferase 3, mucin type)
- OLFM4 (olfactomedin 4)
- VIM (vimentin)
- ANXA3 (annexin A3)
- PRC1 (protein regulator of cytokinesis 1)
- NEDD9 (neural precursor cell expressed, developmentally down-regulated 9)
- PROM1 (prominin 1)
- ARFIP2 (ARF interacting protein 2)
- PIP5K1B (phosphatidylinositol-4-phosphate 5-kinase type 1 beta)
- GABRP (gamma-aminobutyric acid type A receptor subunit pi)
- CD24 (CD24 molecule)
- TRAPPC3 (trafficking protein particle complex subunit 3)
- PLXNC1 (plexin C1)
- NAMPT (nicotinamide phosphoribosyltransferase)
- CDK19 (cyclin dependent kinase 19)
- CEACAM5 (CEA cell adhesion molecule 5)
- HOPX (HOP homeobox)
- SLPI (secretory leukocyte peptidase inhibitor)
- SYNCRIP (synaptotagmin binding cytoplasmic RNA interacting protein)
- PIK3C2B (phosphatidylinositol-4-phosphate 3-kinase catalytic subunit type 2 beta)
- PI3 (peptidase inhibitor 3)
- ELF5 (E74 like ETS transcription factor 5)
- MCM7 (minichromosome maintenance complex component 7)
- NRIP1 (nuclear receptor interacting protein 1)
- GTF2A2 (general transcription factor IIA subunit 2)
- CCND2 (cyclin D2)
- CEACAM6 (CEA cell adhesion molecule 6)
- CDC25B (cell division cycle 25B)
- PPP2R3C (protein phosphatase 2 regulatory subunit B''gamma)
- TRIM16 (tripartite motif containing 16)
- FOXO3 (forkhead box O3)
- BHLHE41 (basic helix-loop-helix family member e41)
- TLE1 (TLE family member 1, transcriptional corepressor)
- SMC4 (structural maintenance of chromosomes 4)
- RARRES1 (retinoic acid receptor responder 1)
- TYMS (thymidylate synthetase)
- AKR1C3 (aldo-keto reductase family 1 member C3)
- CLTC (clathrin heavy chain)
- ERBB2 (erb-b2 receptor tyrosine kinase 2)
- USP22 (ubiquitin specific peptidase 22)
- NUSAP1 (nucleolar and spindle associated protein 1)
- VCAN (versican)
- HSPH1 (heat shock protein family H (Hsp110) member 1)
- IGSF3 (immunoglobulin superfamily member 3)
